CPC012 HT29 6H-BRD-K51791390-10.0
Homo sapiens, Enrichr library LINCS L1000 Chem Pert

Set type: genes differentially expressed after treatment with a drug or compound
Resource: https://clue.io/

Up-regulated or higher (19):
CEP85, DNM1L, IGFALS, WSB2, ZRSR2, WNT7A, TM9SF1, ALG12, EDA2R, IGF2R, CST6, CARMIL1, PKLR, IL22RA1, PPIA, TAFAZZIN, ADCY9, BMAL1, PPFIBP2

Down-regulated or lower (6):
CACNB2, ELOVL6, ADRA1A, BBS4, IFNA2, RALGDS
